# Ceritinib

Organism: Homo sapiens
Source: Enrichr library Proteomics Drug Atlas 2023
Set type: proteins whose abundance changes after treatment with a compound
Resource: https://www.nature.com/articles/s41587-022-01539-0

Up-regulated or higher (144):
- AADAT (aminoadipate aminotransferase)
- AAMDC (adipogenesis associated Mth938 domain containing)
- ABCA3 (ATP binding cassette subfamily A member 3)
- ABTB1 (ankyrin repeat and BTB domain containing 1)
- ADGRF1 (adhesion G protein-coupled receptor F1)
- AHNAK2 (AHNAK nucleoprotein 2)
- ALDH3B1 (aldehyde dehydrogenase 3 family member B1)
- ALDH6A1 (aldehyde dehydrogenase 6 family member A1)
- APOB (apolipoprotein B)
- APOBEC3F (apolipoprotein B mRNA editing enzyme catalytic subunit 3F)
- ASIC1 (acid sensing ion channel subunit 1)
- ATP9A (ATPase phospholipid transporting 9A)
- BBS9 (Bardet-Biedl syndrome 9)
- BCAS3 (BCAS3 microtubule associated cell migration factor)
- BCKDHA (branched chain keto acid dehydrogenase E1 subunit alpha)
- BORCS5 (BLOC-1 related complex subunit 5)
- CAVIN2 (caveolae associated protein 2)
- CBR3 (carbonyl reductase 3)
- CD109 (CD109 molecule)
- CDC42 (cell division cycle 42)
- CECR2 (CECR2 histone acetyl-lysine reader)
- CLDN3 (claudin 3)
- CLYBL (citramalyl-CoA lyase)
- COQ8A (coenzyme Q8A)
- CPEB3 (cytoplasmic polyadenylation element binding protein 3)
- CTHRC1 (collagen triple helix repeat containing 1)
- DAP (death associated protein)
- DCHS1 (dachsous cadherin-related 1)
- DHRS1 (dehydrogenase/reductase 1)
- DMGDH (dimethylglycine dehydrogenase)
- DOP1B (DOP1 leucine zipper like protein B)
- DUSP22 (dual specificity phosphatase 22)
- DUSP6 (dual specificity phosphatase 6)
- E2F2 (E2F transcription factor 2)
- EEF2KMT (eukaryotic elongation factor 2 lysine methyltransferase)
- ELFN1 (extracellular leucine rich repeat and fibronectin type III domain containing 1)
- ELOVL6 (ELOVL fatty acid elongase 6)
- FBXL4 (F-box and leucine rich repeat protein 4)
- FDFT1 (farnesyl-diphosphate farnesyltransferase 1)
- FGB (fibrinogen beta chain)
- FGD1 (FYVE, RhoGEF and PH domain containing 1)
- FGD4 (FYVE, RhoGEF and PH domain containing 4)
- FGFR2 (fibroblast growth factor receptor 2)
- FIBP (FGF1 intracellular binding protein)
- FN1 (fibronectin 1)
- FZD2 (frizzled class receptor 2)
- GPR180 (G protein-coupled receptor 180)
- GRB7 (growth factor receptor bound protein 7)
- GSTA1 (glutathione S-transferase alpha 1)
- HECA (HECA ribonucleoprotein granule regulator)
- HIBADH (3-hydroxyisobutyrate dehydrogenase)
- HMGCR (3-hydroxy-3-methylglutaryl-CoA reductase)
- HMGCS1 (3-hydroxy-3-methylglutaryl-CoA synthase 1)
- HOMEZ (homeobox and leucine zipper encoding)
- HPCAL4 (hippocalcin like 4)
- IDI1 (isopentenyl-diphosphate delta isomerase 1)
- IFIT3 (interferon induced protein with tetratricopeptide repeats 3)
- IFITM3 (interferon induced transmembrane protein 3)
- IFT140 (intraflagellar transport 140)
- INPP5J (inositol polyphosphate-5-phosphatase J)
- IRS2 (insulin receptor substrate 2)
- JRKL (JRK like)
- JUND (JunD proto-oncogene, AP-1 transcription factor subunit)
- KAT6B (lysine acetyltransferase 6B)
- KITLG (KIT ligand)
- LENG9 (leukocyte receptor cluster member 9)
- LIFR (LIF receptor subunit alpha)
- LTBP4 (latent transforming growth factor beta binding protein 4)
- LYPLA1 (lysophospholipase 1)
- MAP2 (microtubule associated protein 2)
- MAU2 (MAU2 sister chromatid cohesion factor)
- MSMO1 (methylsterol monooxygenase 1)
- MSRB2 (methionine sulfoxide reductase B2)
- MT2A (metallothionein 2A)
- MTUS2 (microtubule associated scaffold protein 2)
- NAXD (NAD(P)HX dehydratase)
- NDFIP1 (Nedd4 family interacting protein 1)
- NEBL (nebulette)
- NIPA1 (NIPA magnesium transporter 1)
- NOVA2 (NOVA alternative splicing regulator 2)
- NR4A2 (nuclear receptor subfamily 4 group A member 2)
- NRBP2 (nuclear receptor binding protein 2)
- OPTN (optineurin)
- PALM (paralemmin)
- PARP9 (poly(ADP-ribose) polymerase family member 9)
- PBXIP1 (PBX homeobox interacting protein 1)
- PCMTD2 (protein-L-isoaspartate (D-aspartate) O-methyltransferase domain containing 2)
- PDCD4 (programmed cell death 4)
- PDP2 (pyruvate dehydrogenase phosphatase catalytic subunit 2)
- PET100 (PET100 cytochrome c oxidase chaperone)
- PPIC (peptidylprolyl isomerase C)
- PPL (periplakin)
- PRAF2 (PRA1 domain family member 2)
- PRODH (proline dehydrogenase 1)
- PSMB9 (proteasome 20S subunit beta 9)
- PTTG1IP (PTTG1 interacting protein)
- RBL2 (RB transcriptional corepressor like 2)
- REPS2 (RALBP1 associated Eps domain containing 2)
- RHBDD1 (rhomboid domain containing 1)
- RNF13 (ring finger protein 13)
- RTN2 (reticulon 2)
- RTN4R (reticulon 4 receptor)
- SBNO2 (strawberry notch homolog 2)
- SCD (stearoyl-CoA desaturase)
- SCNN1A (sodium channel epithelial 1 subunit alpha)
- SEC22A (SEC22 homolog A, vesicle trafficking protein)
- SEMA3A (semaphorin 3A)
- SEZ6L2 (seizure related 6 homolog like 2)
- SH3GLB1 (SH3 domain containing GRB2 like, endophilin B1)
- SLC27A1 (solute carrier family 27 member 1)
- SMAD5 (SMAD family member 5)
- SNCG (synuclein gamma)
- SOWAHC (sosondowah ankyrin repeat domain family member C)
- SQLE (squalene epoxidase)
- SRD5A3 (steroid 5 alpha-reductase 3)
- SRR (serine racemase)
- STAB1 (stabilin 1)
- STMN1 (stathmin 1)
- STMN2 (stathmin 2)
- SUGCT (succinyl-CoA:glutarate-CoA transferase)
- SYTL1 (synaptotagmin like 1)
- TACSTD2 (tumor associated calcium signal transducer 2)
- TANK (TRAF family member associated NFKB activator)
- TBCEL (tubulin folding cofactor E like)
- TGFB1I1 (transforming growth factor beta 1 induced transcript 1)
- TJP3 (tight junction protein 3)
- TM7SF2 (transmembrane 7 superfamily member 2)
- TMC4 (transmembrane channel like 4)
- TMEM128 (transmembrane protein 128)
- TMEM135 (transmembrane protein 135)
- TNKS2 (tankyrase 2)
- TRERF1 (transcriptional regulating factor 1)
- TRIM23 (tripartite motif containing 23)
- TRNP1 (TMF1 regulated nuclear protein 1)
- TTC3 (tetratricopeptide repeat domain 3)
- TTN (titin)
- TTPA (alpha tocopherol transfer protein)
- TXNRD3 (thioredoxin reductase 3)
- UNC80 (unc-80 subunit of NALCN channel complex)
- VWA5B2 (von Willebrand factor A domain containing 5B2)
- WNT16 (Wnt family member 16)
- ZNF22 (zinc finger protein 22)
- ZNF362 (zinc finger protein 362)
- ZNF608 (zinc finger protein 608)

Down-regulated or lower (149):
TIGAR, DIXDC1, HSPA8, CLN3, PHLDB3, FTH1, SLC3A2, FTL, LTN1, SGO2, EPHA2, NKIRAS1, CETN1, MTF1, LYSMD3, BUB1, LRRFIP1, KIF23, ITGB3BP, SHCBP1, KIF11, NR4A1, SLC7A6, TNFRSF10D, SPDL1,
ANLN, HAUS1, AURKB, CDKN1A, DNAH2, ALKBH1, SLC39A14, SLC6A8, TOP1MT, PER2, POF1B, UROC1, SESN2, SIAH1, TP53, TPX2, PEA15, CCNG1, MED22, GID8, KNSTRN, ASAH1, TNFSF9, RGN, TRIM35,
GATC, SPATA2, TOP2A, UPP1, SPAG17, STC2, DUS4L, CA8, HTD2, STK17A, CCNB2, KLHL18, SYN2, BHLHA15, GABARAPL2, CCNB1, SLC7A11, GSE1, SMOX, CDCA5, TGOLN2, KIF20A, ZNF483, ZNF175, NR1D2,
CKAP2, SLC1A5, CREBZF, MCOLN1, TMEM40, PLK1, CYP1A1, CLN5, SERF2, GAS2L3, IPPK, AKAP6, CDCA8, ABCA13, PARP8, DDIT4, PPT1, RNF168, CDC20, UBE2S, ZNHIT3, TSPAN31, AZGP1, TNFAIP1, PKMYT1,
RPL26, HMMR, AURKAIP1, BIRC5, MDM2, AURKA, PRR3, KMT2B, DLGAP5, ZC3H12C, HAUS7, BCL2L12, ARHGEF19, CHST3, GTSE1, PTTG1, IGFN1, SASS6, TOR1AIP2, PPP1R15A, PIP, DOHH, SMPD1, KPNA2, AREG,
TESC, TNFRSF10A, CCDC32, SBSN, SNAI1, KIF2C, PRR11, NAAA, HSBP1, CDCA2, SLC7A5, THAP3, RNF181, SMTN, TDG, SACK1D, NECTIN3, HIF1A, YRDC, DNAJA1, CENPE, NOCT, OSGIN1, PRC1
